Organism: Homo sapiens
Source: Enrichr library LINCS L1000 Chem Pert Consensus Sigs
Set type: genes differentially expressed after treatment with a drug or compound
Resource: https://maayanlab.cloud/sigcom-lincs/#/Download

Up-regulated or higher (246):
STK39, PCNA, SEMA4A, CCND2, CRTC3, TNFSF10, KRT7, CPB1, PLAC8, NCALD, EDRF1, SCGB2A2, RNF19B, NFKB2, SEC14L1, POSTN, TGFA, TARP, FBXL14, CYTIP, SLC4A4, HS2ST1, LANCL1, HDAC2, LY96,
TYMS, DEPTOR, SH3BP4, CA11, LCN2, FNDC3B, LTF, NTS, AZGP1, CA12, PDGFC, CDC42EP3, FAM3C, PRKAR2B, SCGB1D2, B4GALT5, PUDP, IL2RB, GLRX, RAB4A, SGK1, SERPINB2, ZNF175, AKT1, KCTD14,
GSDME, GNAS, NAV3, TMEM14A, MS4A3, CHN2, DPYD, SOX11, ABCE1, AGA, GALNT3, METTL9, SERPINA1, SMS, SORBS2, S100A12, PDGFRA, ATP8A1, FKBP1B, ADAM9, BEX1, MEIS2, TBC1D4, PIGB, AKR1B1,
PAK1IP1, SPP1, ZDHHC6, CD53, FGL2, SAMSN1, PLOD2, IL1R1, SLC35A1, PTP4A1, CHST2, PDE4A, ARFGAP3, PTGIS, KIF20A, ADCY9, HOXB2, THAP12, SOCS1, ALDH1A3, FARP1, AKR7A3, SERPINE2, JAM3, PSME3,
ERLIN1, EFHD2, IL1R2, ALDH1A1, LRRC1, WDR7, CAPZA2, RCBTB2, RTN1, TYMP, GOLM1, GRK5, PPP2CB, S100A6, BASP1, PTPRN2, TACSTD2, DYNLT1, TXNDC15, MGAM, KAZN, ITK, EXT1, FBXL7, NOP10,
IFI30, ADGRL2, SLC1A1, HGSNAT, FKBP11, PAK1, VAPA, ENC1, ZNF586, RNF111, FANCL, LPAR6, RPS27L, RASGRP1, TMEM123, MMP9, SMCHD1, SMAD7, QKI, NIPSNAP2, CRNKL1, POLB, SPG21, NUDT4, JCHAIN,
GOLGA8A, PTPRD, PLAAT4, ANXA4, ICAM1, GLRB, NETO2, SYPL1, DUSP11, TRIB2, CCL4, ATP2C1, DCTD, CD320, TMSB15A, PLBD1, MAGEB2, IDO1, ZNF22, RGS4, ANPEP, NCAPD3, ARHGEF3, ANO3, CDK17,
ACSL1, ZEB1, EXTL2, XCL1, PDE10A, RESF1, TDRD12, RAB11A, COPS2, CCNB2, TCF12, CYBRD1, GNLY, GPX1, NPTN, OGFOD3, P3H2, NDFIP1, HSPA8, DDHD2, PHACTR2, PPP4R1, UBE2A, RGS1, KCNJ2,
SLAMF7, LIMA1, NBL1, RALGDS, NRGN, TBC1D9, C2CD5, KRAS, ANXA1, WTAP, SACM1L, GALNT12, SPOCK1, HECA, MDFIC, KANK1, RHOA, TSPAN1, FXYD3, PCLAF, ATP13A3, POLE2, MAP2K1, CAPN2, GNE,
SCG5, MXRA7, USP3, RPS6KA5, CTSB, TMEM131, RBM15B, SFRP1, BECN1, EIF5A, GATM, EFR3A, DPP4, CLEC2B, KIF5B, GRIA2, PRKACB, CDK6, CXCL9, EIF2AK3, PLK2

Down-regulated or lower (243):
ABCC3, ABCG2, ACKR1, ADAMTS1, ADGRG2, ADH1B, ADIRF, AHNAK2, ALDH3B1, ALDH5A1, ALDH6A1, ANXA6, AOPEP, AP1S1, APOD, AQP1, AREG, ARPC4, ASS1, ATF3, ATP6V1D, BACE2, BCAP31, BCAS3, BEX3,
BLVRB, C3, CARHSP1, CARMIL1, CAST, CAV1, CCDC170, CD248, CD99, CDC42, CDC42SE1, CDKN2A, CELF1, CFD, CHAC1, CHGB, CKB, CNTN1, COL14A1, COL21A1, COL5A1, COMP, COQ8A, CORO1A, CPT1A,
CSF1R, CSRP1, CTBP1, CTTN, CX3CR1, CXCL5, CYP26B1, CYP3A5, CYP4B1, CYP51A1, DDAH2, DDC, DDT, DECR1, DHCR7, DKK1, DLD, DLST, DMAC2L, DNAJC12, DNMT3A, DUSP1, ECM2, EDNRA, EFCAB14,
EFHD1, EIF1AY, EIF2S1, EIF5, EMP2, EPS8, ESD, ESR1, ETFB, F3, FABP4, FADS1, FCGBP, FERMT1, FLNA, FPGS, FRZB, GAA, GAL, GATA6, GEM, GPM6B, GSTT1, GTF2H3, GYG2,
HACD1, HILPDA, HLF, HMGCS1, HMOX1, HPCAL1, IFI27, IFIT1, IGF1, IGFBP4, INHBB, IRF7, IRS1, ISG15, ITGB4, JAM2, JPT1, KDM5D, KLF5, KRT1, KRT81, KYNU, L1CAM, LAGE3, LGALS4,
LHFPL6, LLGL2, LMO3, LPIN1, LPL, LSS, LTB, LYPLA1, MAN1A1, MAN2B1, MATN2, MICAL2, MLF1, MMP10, MPDZ, MT1X, MUC2, MX2, MYBPC1, NEBL, NKX2-2, NMNAT2, NPIPB3, NUCKS1, NUP85,
OAS1, OAS3, OGN, OLFM1, OPHN1, OSR2, OXA1L, PARM1, PCDH9, PCSK1, PCSK1N, PDAP1, PEBP1, PFDN6, PFKL, PLEC, PLN, PODXL, POLD4, PON3, POPDC3, PRDX2, PRELP, PTGDS, PTGFR,
PTPRK, PUF60, PXDN, RAMP1, RASA4, RASGRP2, RBBP4, RBM38, RBP4, RDX, RGCC, SAMD4A, SCD5, SCML1, SDC4, SDHA, SELENOP, SEMA4C, SERPINF1, SHB, SLC2A1, SLC2A5, SLC39A4, SLC4A1, SLC5A6,
SLC67A1, SLC6A14, SLC6A8, SLC75A1, SLC7A5, SMOX, SNX7, SOX4, SPAG6, SPINK5, SRD5A1, ST6GALNAC2, STC1, STC2, SYBU, TAGLN2, TCTN2, TENT5A, TFF1, TFPI, TGFB2, TGFBR2, THBS1, THBS3, TM7SF2,
TMEM50B, TSPAN13, TTR, TUBB2A, TUBB2B, TXNL4B, UCP2, USP18, WT1, XPO7, ZBTB35, ZC3HAV1, ZMYND8, ZNF160, ZNF44, ZNF721, ZW10, ZYX

Gene list: Piperacillin
